Knocked Known Sulfoxide Reducatases GSE130394 1
Mus musculus, Enrichr library RNAseq Automatic GEO Signatures Mouse

Study: GSE130394
Set type: genes differentially expressed between conditions of a GEO RNA-seq study

Up-regulated or higher (250):
4930431P19Rik Acbd6 Acvr2b Adat2 Adh6b Adipor1 Ak9 Alkbh6 Ankra2 Anln Ap5s1 Aqp1 Arhgef10l Asphd1 Atg2a Atg4d Atp6v1g2 B3galt6 B4galt3 Bag1 Baiap3 Bcl10 Bcl2l12 Bik Bmp8b
Bnip1 Btg2 Ccdc28a Ccdc62 Cdc14b Cdk15 Cdk18 Cdk2ap1rt Chac1 Chchd10 Chlsn Chmp7 Cldn5 Cltb Cops7a Cpne9 Ctsf D630044L22Rik Dct Dnaja3 Dnajc17 Drap1 Dus3l Dusp1 Dusp4
Dvl2 Dynlt1a Dynlt1b Eef1g Efnb1 Egfl7 Eif2b2 Epn1 Eri3 Esr2 Fam89b Fbf1 Fbxl20 Fos Frat2 Gadd45b Gdpd3 Gfra2 Gm10134 Gm10221 Gm10300 Gm10327 Gm10762 Gm10985 Gm11225
GM13225 Gm13889 Gm14494 Gm15427 Gm17040 Gm17970 Gm17971 Gm18553 Gm20518 Gm21988 Gm28635 Gm3055 Gm3375 Gm5884 Gm6505 Gm826 Gm9887 Gna11 Gnb2 Golga5 Gpihbp1 Gpr146 Grap Gsk3a Gtf3a
Heph Hilpda Hlx Hpcal1 Hs3st3a1 Htra2 Ift38 Igsf23 Il20rb Ing4 Itgb5 Bri3 Itpripl1 Kdm5b Kdr Klf9 Lrch1 Lrig1 Lrp2bp Lrp5 Map2k5 Mau2 Mblac1 Mepce Mettl23
Mex3d Mier2 Mob2 Mrgprf Mrpl28 Mrpl43 Mrps27 Mtrr Myh2 Mylip Napa Ncaph Nkain3 Nrbp2 Nsun4 Ntmt1 Nudt18 Nupr2 Ogfod3 Papln Pard6a Pcdh12 Pcdh17 Pde1b Pde2a
Pdk1 Pheta1 Phyhip Pinx1 Pip5k1c Pld2 Plekho2 Polr3d Ppp1r15a Ppp1r37 Ppt1 Ppt2 Prickle4 Prss36 Psmd3 Rasd1 Rbfa Rfng Rgs1 Rgs3 Rhbdd3 Rilp Ring1 Rnf220 Robo4
RP23-220F20.2 Rpl17-ps5 Rpl23a-ps3 Sash1 Sco2 Scyl1 Sde2 Sema6b Sfn Sft2d3 Sgsm3 Sh3glb2 Sh3rf1 Slc15a2 Slc25a33 Slc49a4 Slc52a2 Smim12 Snx29 Socs2 Spry4 Spsb3 Srms Stk17b Stk25
Stub1 Susd2 Tbc1d17 Tceal8 Tcf3 Tead3 Tent2-ps1 Tent5a Tfap4 Tigd3 Tle5 Tmed2b Tmem160 Tmem80 Toe1 Tpra1 Tprg1l Trafd1 Trex1 Trmt9b Ttc32 Tubb1 Tyw2 Ube2d-ps Ube2n-ps1
Ube2s Ulk3 Unc5a Vsig10l Wdtc1 Wfdc1 Wsb2 Xrra1 Yif1b Yju2b Zbtb22 Zfand3 Zfp341 Zfp560 Zfp57 Zfp574 Zfp64 Zfp696 Zfp708 Zfp764 Zfp777 Zfp941 Zkscan17 Znhit3 Zswim4

Down-regulated or lower (250):
1700084J12Rik, A430033K04Rik, Abi3bp, AC139131.1, Actr2, Adam17, Adrb3, AI467606, Ajuba, Akap8, Alas2, Alg2, Alox8, Ankrd61, Aqr, Arhgef4, Arid4a, Ascc2, Atp8b4, Atp8b5, AW146154, B430305J03Rik, Bcl6, Bend4, Bhlha15,
Brcc3, Brix1, Btaf1, C7, Ccdc174, Ccdc191, CCL21C, Ccl25, Ccl8, Ccpg1, Ccr2, Ccr7, Cd180, Cd244a, Cd27, Cd3d, Cdk13, Cenph, Cep135, Cfap300, Chl1, Chst1, Clec10a, Cmc4, Cnn1,
Cnot6, Col8a2, Csmd1, Csmd2, Cspg5, Cwc22, Cx3cr1, Cyb561d1, Dclre1b, Ddi2, Ddit3, Cr2, Derl3, Dtl, Dync2h1, Dynll1, Eda, Eef1akmt2, Eef1akmt3, Enpp6, Entpd4, Entpd4b, Eps15, Epsti1, Evi2a,
Exoc5, Eya4, Fam72a, Fcer2a, Fcho1, Fgfbp3, Fnbp1l, Fndc3a, G530012D18Rik, Gabra3, Gfpt1, Gja8, Gm10286, Gm10563, Gm10645, GM10974, Gm12258, Gm12276, Gm13408, Gm14308, Gm14445, Gm15501, Gm15820, Gm16487, Gm16867,
Gm17213, GM17571, Gm18537, Gm19065, Gm19104, Gm20768, Gm20878, Gm21451, Gm2223, Gm26992, Gm28042, Gm28044, Gm29394, Gm3052, Gm5537, Gm5859, Gm6345, Gm7497, Gm9845, Gmps, H2bc14, Hbb-bt, Ide, Ifi209, Ifitm10,
Ighg2c, Igsf9, Ik, Il7, Iqcc, Iqch, Itga10, Itga4, Kat14, Kcnrg, Kif20b, Kif22, Klre1, Kri1, Lgi2, Lilrb4b, Tgs1, Lmod1, Lrrc4, Lrrc74b, Ltc4s, Mcm4, Mmp3, Mphosph8, Mrpl50,
Msrb2, Msrb3, Mtbp, Mx1, Myef2, Myh11, Myo1g, Ndc1, Nemf, Nemp2, Nktr, Nkx2-9, Nol10, Npffr1, Nsun7, Or5m3b, Orc1, Pappa, Pcdh15, Pck2, Pde6a, Per2, Pkmyt1, Pla2g2d, Plin1,
Ppp1r3e, Ppp2r2c, Prpf39, Prpf4b, Prps2, Psmb5, Ptpn7, Purg, Rab11b-ps2, Rgs14, Rhox4b, Rnaseh2b, RP24-502D8.3, Rtbdn, Safb2, Samd9l, Sec23ip, Skic3, Slamf1, Slamf7, Slc15a1, Slc4a1, Slc7a8, Slfn8, Sltm,
Smarcb1, Sorbs3, Spag1, Spryd7, Srsf11, Srsf7, Rp2, Sv2c, Tceanc2, Polk, Tent5c, Thumpd3, Tmc7, Tmem220, Top1, Traf1, Trim30a, Trim5, Tub, Ubash3a, Uchl4, Upf2, Upf3b, Usp16, Vmn2r29,
Vwa8, Wtap, Xlr4a, Xpo1, Xpo7, Yeats2, Zc3h7a, Zcchc7, Zfp273, Zfp345, Zfp40, Zfp605, Zfp846, Zfp873, Zfp882, Zfp9, Zfp950, Zfp961, Zfp964, Zfp975, Zfp977, Zfyve9, Zkscan4, Zranb2, Zrsr2
